Organism: Homo sapiens
Source: Enrichr library L1000 Kinase and GPCR Perturbations
Set type: genes differentially expressed after knockdown, knockout, mutation or overexpression of the named gene
Resource: https://clue.io/

Up-regulated or higher (300):
ACOT8, ACVR1B, ADAMTS8, ADAMTSL2, AGR2, ALDOC, ALX4, AMACR, ANKRD26, ANKS1B, APOL2, ARHGAP26, ARID4B, ARNT, ASCL2, ATF2, ATP2B3, ATP6V1G2, AVPR1A, BACE2, BCL2L10, BFSP2, BLTP1, BTK, BTN2A1,
BTN3A1, BTNL3, C1QL1, C2CD3, C5AR2, CACNA1A, CACNA1G, CADPS, CAMK2B, CCAR2, CCDC25, CDC14A, CDK13, CEACAM4, CFAP410, CFAP68, CHRNA4, CHRND, CLCN6, CMA1, CMKLR2, CNGB1, CNNM2, COX7C, CRYBA2,
CRYBB2P1, CTDSPL, CYP2F1, CYP2U1, DEFB126, DMP1, DNAAF8, DTNB, EBF2, EDDM3A, EEF1A1, EEF1AKMT2, ELMO2, ERAP2, ERICH1, EXOSC4, EXTL1, FAABTP, FAIM2, FAM131B, FARP2, FBXO42, FCGR1A, FETUB, FGF22,
FLJ20712, FOXD2, FOXL1, FRMD4A, FSCN2, FXYD7, GAP43, GAPDH, GDF15, GEMIN7, GLRA1, GNAO1, GNAT3, GNG13, GNG3, GOLGA2P5, GP2, GRK1, GRK4, GRM1, GRTP1, GTPBP1, H1-1, H2BC14, H2BC3,
H4C13, HAAO, HCG4, HECTD4, HES2, HGC6.3, HHLA2, HIC1, HIF1A, HS6ST1, HTR5A, HTR7P1, HTT, HUS1, IFNA6, IGH, IMPG2, INSL5, IQCE, IQCK, IQSEC3, KAZN, KCND1, KCND3, KCNJ13,
KCNK15, KIF3C, KIF5C, KIR3DX1, KNL1, L3MBTL1, LFNG, LIMK2, LINC03124, LOC1720, LOC202181, LOC282997, LPAR4, LRRN2, LUZP2, LYRM9, LZTS1, MADD, MAGIX, MAP1A, MAP3K12, MAP4K2, MAPK11, MAPKAPK5-AS1, MCF2,
MDM2, MGAT3, MIEF1, MLL4, MMP24, MPL, MUSK, MYEF2, MYL6, MYT1, NAG18, NDOR1, NDUFB8, NEU2, NEUROG3, NFKB2, NKX2-5, NOS2, NPHS1, NPY6RP, NTN3, ONECUT1, OPRM1, OR2H2, OR3A2,
OR52A1, OXCT1, OXT, P2RX2, PAPOLG, PAX8, PCDHA3, PCDHB17P, PDE7B, PDGFB, PEX5, PFKFB4, PHAF1, PHF24, PIGC, PIK3R4, PIKFYVE, PIN1P1, PLCH2, PMS2P4, POU2F2, PPFIA3, PPIA, PPP2R5B, PRDM16,
PRX, PSMD2, PTPN12, RAB33B, RAB3A, RAB40C, RAVER2, RBM5, REEP2, REG1CP, RGS11, RNASEL, RPL3, RPL37, RPL7A, RPL9, RPS10, RPS12, RPS15, RPS20, RPS27, RPS28, RPSA, SAFB2, SAMD14,
SARDH, SCAND2P, SCN10A, SCN5A, SCRN3, SEC14L4, SETDB1, SH2D3C, SH3BP2, SH3BP5, SIGLEC8, SIK2, SIRT4, SLC13A2, SLC16A8, SLC25A17, SLC25A42, SLC26A1, SLC38A7, SLC6A2, SNAP25, SRSF11, TAOK2, TAP2, TAS2R7,
TBC1D22B, TECPR2, THRA, TIMM50, TIPRL, TMEM151B, TMEM59L, TNKS, TNP2, TNPO2, TNXB, TP53AIP1, TPT1, TRAK2, TRMT44, TRPM1, TRPV1, TSR2, TTC21B, TTC38, TULP1, UBTD1, VAMP4, VENTXP1, WIF1,
WNT1, ZBTB33, ZBTB7A, ZFTRAF1, ZHX3, ZKSCAN1, ZNF10, ZNF14, ZNF16, ZNF205-AS1, ZNF208, ZNF214, ZNF286A, ZNF3, ZNF384, ZNF391, ZNF41, ZNF442, ZNF549, ZNF614, ZNF771, ZNF778, ZNF821, ZP2, ZPR1P1

Down-regulated or lower (300):
PSMC3IP, HLCS, PLAAT2, PDZD7, CLEC4A, CHRNA2, GART, TLK2, RAD51, SSX7, MYOZ3, C13ORF41, RPL13P5, SYNCRIP, CZIB, SOX30, IFNA21, CALCR, LOC100093698, TRAV8-3, GLE1, ACOT11, LOC100128640, CEP55, RCE1,
ZIC4, EGR4, MAU2, DSTNP2, OR2S2, GPR3, RTEL1, FBXO40, ELK4, LINC00474, SQSTM1, GLRX3, PRO2964, OR1F1, DRP2, KLF8, COX10, KCNA2, ACTL7B, ME2, POLR2D, SLC1A7, SLC9A5, MS4A5, ARK2N,
RPS14, IL1RAPL2, NCR2, KCNJ10, CRYBG2, FAM149B1, IPO7, SPON2, TRIM17, RPS6, KMT2D, IFNA4, TAFAZZIN, GUCY1B2, AKAP4, CCHCR1, KCNQ3, PELP1, LOC441601, TUB, AGFG2, NFATC1, KIR2DS5, DMC1, MBD2,
THTPA, PLAC1, IBTK, DDX28, MUC3A, NEIL3, HCFC1, HNRNPA3P1, PKP3, UFSP2, PLEKHM1, RPS2, CAMSAP1, CMKLR1, SCTR, CLN6, TSR3, PPP1R2C, KRT37, POLG, IL17A, PYGO1, CNNM1, PKMYT1, RBM12B-AS1,
GABRR2, CCNF, SCN4A, TRAP1, TDRD1, CATSPERZ, H2AP, DUS4L, IKBKG, TRGV5, UMPS, TOR1A, IL21, SLC24A1, TBCE, CFAP70, DRICH1, TTLL5, GRM6, UGGT1, RAD51D, TAPT1, PCDH11X, KRT84, FSHR,
AMZ2, SGPL1, SPN, GALR3, PIGO, TRPC4, CCDC134, RER1, DTWD1, RFX3, HUWE1, KIAA1661, S100A5, MED25, KLK13, PRPS1L1, MLLT10, KIAA0509, NPRL3, IGHG1, PPP2R5A, PKDREJ, NAA50, OXCT2, GPATCH4,
ADAM5, GPR107, PCDHGA9, SYNGR4, ICE2, HEYL, NUP160, CYLC1, LOC79999, HOXD12, CYB5R4, F2RL3, NDUFAF5, FBXO22, TACO1, MRPS16, COL19A1, C3orf36, MTMR8, TAAR2, HTR1D, TRD, NUP54, PRDM11, GNL3LP1,
OCLM, RPS16, ATXN3, GPR173, PPP1R3A, ZNF609, FNDC8, HCG4B, TUBGCP2, TRIM48, EIF4G2, KDM8, LOC100131532, SCNN1D, OTUD7B, TRMO, SGF29, OR12D3, DGCR5, ZBTB7B, GDAP2, WDTC1, NSD1, CLDN9, MRPL20,
RDH8, LCOR, BTN1A1, GTF3C4, NUBP2, GOLGA6A, ART3, SLC5A5, THOC7, FGF23, PRO2012, RPL7, HUNK, CD84, TINF2, ATP6V0A2, PPP2R2D, GPR45, FAM204A, MMP27, PRDM5, MDFI, USP29, CFAP74, CABP2,
YIPF4, CHAT, DRD2, OR10H3, VENTX, LOC100287590, GRIP2, CBX8, CCZ1, RGSL1, HLA-DOA, OR6A2, ADAM30, RECQL5, NUDT7, BMP10, ZNF287, LOC100131825, CACNG5, TOP3A, PRMT3, IKZF4, RPL5, KRTAP5-9, ZC3H15,
RPL4, EXOSC2, RNH1, GSTT4, TULP2, PAX7, SUPT6H, NFYA, RPS3A, KLHL36, RBMY2FP, GATA2, CRYBA4, RNF31, ZNF484, FRMD1, MED31, PAX9, CRYGB, ZNF174, GNAI1, DPYSL2, CYREN, INPP5B, MGC2889,
NRF1, ART1, PRY, PRAMEF12, ATP8B2, EVPL, EDAR, CAPN2, CHRNA6, KCNA10, CCT5, URB1, P2RY4, PRAMEF10, TNK1, CA5B, SMG7-AS1, CACNB1, RBM34, KRT19P2, MRPS18C, KIR2DS1, FRAS1, CENPO, MAMLD1

Gene set: TLK2 knockdown 96h HEPG2
